# ERBB4 knockdown 96h A549

Organism: Homo sapiens
Source: Enrichr library L1000 Kinase and GPCR Perturbations
Set type: genes differentially expressed after knockdown, knockout, mutation or overexpression of the named gene
Resource: https://clue.io/

Up-regulated or higher (300):
EPS15L1, RYR3, OAZ1, KIF25, CRX, ACAA2, SYDE1, EXTL1, POFUT2, DRD4, TMLHE, CCDC40, MAPK4, PLA2G5, CCDC30, VPS52, EMX1, GNL3LP1, NPY4R, ANGPT2, SRC, ZIM2, DIO2, ZNF771, ITPKA,
KRT33B, MMACHC, KCNJ14, ZNF225, RIMS2, TRIP11, GABRR1, PDZRN4, PDE7B, PIK3C3, ZNF614, GTPBP1, PIGZ, ADGRB1, BBS9, NOX1, TAF7L, DCAKD, IFNG, TNFSF11, LAMTOR5, RPS17, TNS4, GPR27, LPL,
BIRC3, RAD50, H2BC11, SSBP2, LUZP1, NIPAL3, HCLS1, LPAR2, RPL35A, RALYL, DGCR5, CACNG3, FER1L4, FGFR2, MAPRE2, FLT3, ZZEF1, OR2F1, HHLA1, TAC3, LRRN2, H4C13, HS6ST1, TP53BP2, MUS81,
GH2, NPEPL1, GGTLC2, OR3A2, PDGFB, FOXK2, HOXA6, SLC13A2, AKAP13, PI4KA, POLH, GPT, GCM1, PIGN, PROP1, COL4A6, DTX3, CMKLR2, APLP1, GRM5, GPR75, PLAC8, CACNA1G, LOC440792, GPR45,
NXN, DLGAP4, TP53AIP1, ZNF682, SPG7, SCN2B, SORCS3, OXCT2, GDF5, FGF23, DOK2, CHRNA4, ASMTL-AS1, MEAF6, MRAS, IRX5, EFNB1, GUK1, B4GALT1, SLC10A2, GPR32, CHRM4, ACOX3, USP7, TF,
RGS6, H2BC13, RAPGEF4, ZNF214, ESRRB, MCF2L-AS1, MATN1, CCDC121, FBLN2, GJC2, NAA40, ACSM1, FXYD3, PHYHIP, RSRP1, NTSR2, TNP1, TAF1C, SLCO1C1, NEBL, BARX1, ABAT, CHRNE, KIF3B, PRX,
KIF1A, CRYBG2, PLA2G2E, SEMA6A, CPLANE2, KIF25-AS1, AGAP2, CD2BP2, CDKL5, KCNB2, PACRG, B3GAT1, ST3GAL2, TNKS, SLAMF8, ZNF79, GRIA4, CREBL2, ZNF460, MZF1, MMP17, BDKRB2, ZBTB6, TIMP1, NECTIN1,
FMO3, CX3CR1, SPINK4, CHAT, EEF1G, CCNK, RARA, ATF3, TBC1D30, CRELD1, OMD, GFRA2, NPR1, TMPRSS6, EDN2, CRYGA, NPHP1, CACNA1F, B3GALT2, FJX1, CDX1, JAK3, ANKRA2, SEMA4F, TP53I11,
SLC28A2, ABCD1, KCNIP2, IMPG2, URB1, HCG9, ZFHX2, ZBTB7B, CDADC1, PDX1, DHDDS, SIGLEC8, FOXL1, ZBTB43, MAP3K13, TBC1D2B, STX6, NEUROD6, EPM2A, GNRH2, TCEAL4, PPIL2, SHBG, PSG1, ZNF586,
GRIK5, SLC26A1, GPA33, MYBPC3, RAVER2, BTNL3, H3-4, SSPN, CRTAC1, MSI1, LOC100272228, FGF16, OR2H2, C8B, ANKRD26, IRAK3, ACIN1, CSNK1E, LTF, DEPDC5, KCNQ1DN, CNTFR, CEND1, MGAT5, TRIM23,
LAMB4, TBX1, GEMIN7, SLC30A4, TRBV10-2, ST7L, AVPR1A, FAM3A, ALOX12P2, MRPL41, PLEKHO2, GAB1, TBCA, HOXB1, RPS28, CLTCL1, TRAPPC6A, TBC1D22B, RSPH14, MYLK3, SF3B1, AVPR2, LGALS13, DRC11, DHRS12,
OR7E19P, OSBPL7, EGF, CTLA4, PCOLCE2, ZNF334, SEMA3F, CCDC82, DRD3, CLDN7, C1QTNF1, QTGAL, COQ9, MTSS2, MASP1, HTR2C, DOP1A, KRT8, SP100, SNN, LYPLA2, ZKSCAN5, ERN1, GUCY1B2, PRR15L

Down-regulated or lower (300):
MRPS31, CEP97, FH, ZFP64, ABI2, TRIP13, NOL11, ZNF174, NCLN, SNRPB, CENPA, PLK4, PHOX2A, INPP5J, LSM5, GLUD2, MRPL20, CUTC, YOD1, MCM10, KBTBD4, YARS2, MECR, PSPC1, PHGDH,
HSPB1, GTSE1, REPS1, LPCAT1, GPBP1L1, BUB1, DAZAP1, TIMELESS, DDX28, HMGB1, HIF1A, SNRNP35, MAGEA11, CD28, CENPN, DNALI1, DHX57, TIMM17A, RPS23, OR7E156P, IPCEF1, ARFGAP2, MLST8, PCBD1, NCAPG,
ZMYM5, SCAF11, C2CD2L, BIRC5, CHCHD3, TNPO3, LMNB1, CCDC9, TXNL4B, SPAG5, ISG20L2, MCMBP, C1orf174, PSME2, USP29, SMC3, ZNF835, DEGS1, SKIC8, FZR1, MADD, TWF1, NME7, SCN1B, LSM4,
B4GALT3, PXMP4, PSMB6, EYA4, TARBP2, ABCB9, FANCA, TJP1, TBXAS1, NUP155, NCAPG2, YY1AP1, MAPT, RAD54B, ASPM, RNF31, NUP37, PRM1, ANGEL2, PSAP, NUP188, CDC23, RAB3D, FTL, AGFG1,
SART3, SCML2, SNRNP40, GPATCH3, TYW2, ITGAE, MTAP, SETD4, RAB4A, NABP2, G6PD, UTP25, CSRP1, PUS1, KCNA4, ZDHHC3, TFPI2, NDUFAF3, LHPP, NRF1, TGFBI, LFNG, CDC25B, RRP15, SIRAL2,
MRM1, POLR2D, NDUFA8, TPT1, IGFALS, PAK6, MUC8, UBQLN3, BRAF, LAMP3, SNX29, DCTN5, CLTB, RPS18, RRAGA, ARMC8, RANGAP1, RBMX2, PNLIP, TBC1D10B, PHB2, BTBD2, NCAPH2, CSTF1, RACK1,
FANCI, ANXA1, NGDN, KIF2C, ORC5, CPAP, SDHB, XPO4, ABCF2, GEMIN4, LIMD1, HIVEP3, SKP2, INTS13, MAS1, FAIM2, PRR3, RASSF8, PRKACG, CASC3, PSME4, NME1, TROAP, GMPPA, LOC399904,
FNDC8, CNOT9, CDKN2D, HAX1, MAP3K12, ARHGAP15, PRKAR2A, CDC6, TINF2, TMSB10, KCNS3, C1QBP, SH2B3, PSIP1, HDAC3, SMURF1, SERPINI2, RLIG1, CMTR1, DDC, PRKAG1, GTF2A2, STYXL1, UGGT1, DENND4B,
NUDT13, FBXO7, EMID1, TRAIP, DEAF1, KPNA2, HADHB, ATP7A, GATA1, ZSCAN32, TCP11L1, POLR3F, FBXO21, LOC441601, YBX3, GALK2, TOMM22, CENPM, PSMC3IP, GNG12, SP3, GMPS, ENOX2, FOXM1, CYB5A,
IL1RAP, SLC19A2, PMS2P3, C1orf105, FIRRM, CENPI, NSD1, ELF2, CKAP2, CHTOP, THOC5, TOP2A, PLD1, EMILIN1, PCOLCE, PPAN, CPA2, RPLP0, KRR1, REPIN1, PRRG4, GMEB1, FTSJ1, SENP3, H2AZ1,
CEBPB, LDLR, PAX9, TEX15, OTUD7B, UBE2D2, GANAB, NUP50, CYLC1, HAUS3, NFYB, PARP11, ESPL1, RMC1, SRSF10, ANXA4, METTL13, IFNAR2, INSL6, TRIM66, NUDC, H2AX, DEPDC1, MAP2K2, KLHDC4,
STK11, RPN1, FRG1, WDCP, KIF20B, MAD2L1, PARP12, HDAC7, PPP1R14B, TOP3A, HSPA8, CAPN11, SFT2D2, PARD3, ZNF22, DIAPH2, PPIC, RPL39, SYNRG, UTP18, FOXN2, POLR1E, PRKAA1, NOC2L, MSL2
